CRCGN011_HEPG2_24H:O16
Homo sapiens, Harmonizome dataset Carcinogenome Chemical Perturbation Carcinogenicity Signatures

tributyl phosphate 4.95 um perturbation at 24 h in HEPG2 (Carcinogenome)

Set type: small molecule perturbation
Association: gene-small molecule perturbation associations by differential expression of gene following small molecule perturbation
Measurement: gene expression by L1000 assay

Increased expression (36):
AMDHD2, PPARG, CSK, CARMIL1, NUDT9, P4HTM, MOK, BACE2, LAGE3, DYRK3, CCNF, INPP4B, SSBP2, ATP11B, SH3D19, SNX7, HMOX1, ICAM1, CEBPD, ALAS1, GSTZ1, NMU, JADE2, PRR15L, DYNLT3,
CRLF2, SERPINF1, BIRC2, UFM1, ENOX1, EYA4, TGFBI, MYO5C, EPHA3, TESK2, GDPD5

Decreased expression (26):
- MRPS16 (mitochondrial ribosomal protein S16)
- CNDP2 (carnosine dipeptidase 2)
- FAIM (Fas apoptotic inhibitory molecule)
- DNM1L (dynamin 1L)
- KDM3A (lysine demethylase 3A)
- RALA (RAS like proto-oncogene A)
- GTPBP8 (GTP binding protein 8)
- AURKB (aurora kinase B)
- DHRS7 (dehydrogenase/reductase 7)
- CDC25B (cell division cycle 25B)
- RBM34 (RNA binding motif protein 34)
- DNAJC9 (DnaJ heat shock protein family (Hsp40) member C9)
- SLC28A2 (solute carrier family 28 member 2)
- TOMM22 (translocase of outer mitochondrial membrane 22)
- SUPV3L1 (Suv3 like RNA helicase)
- MICU1 (mitochondrial calcium uptake 1)
- GNA11 (G protein subunit alpha 11)
- CXCL11 (C-X-C motif chemokine ligand 11)
- CDA (cytidine deaminase)
- SNCA (synuclein alpha)
- ITGB1BP1 (integrin subunit beta 1 binding protein 1)
- SULT1B1 (sulfotransferase family 1B member 1)
- WARS2 (tryptophanyl tRNA synthetase 2, mitochondrial)
- UGT1A8 (UDP glucuronosyltransferase family 1 member A8)
- NRIP1 (nuclear receptor interacting protein 1)
- TP53I3 (tumor protein p53 inducible protein 3)
